promazine-2173
Homo sapiens, Harmonizome dataset CMAP Signatures of Differentially Expressed Genes for Small Molecules

Set type: small molecule perturbation
Association: gene-small molecule associations by differential expression of gene following small molecule perturbation
Measurement: gene expression by microarray

Increased expression (100):
- IGLJ3 (immunoglobulin lambda joining 3)
- KLC2 (kinesin light chain 2)
- NLRP1 (NLR family pyrin domain containing 1)
- FGF23 (fibroblast growth factor 23)
- IGL (immunoglobulin lambda locus)
- RBM5 (RNA binding motif protein 5)
- FAM120C (family with sequence similarity 120 member C)
- ERC2-IT1 (ERC2 intronic transcript 1)
- FARP2 (FERM, ARH/RhoGEF and pleckstrin domain protein 2)
- B4GALT1 (beta-1,4-galactosyltransferase 1)
- STK11 (serine/threonine kinase 11)
- H2BC15 (H2B clustered histone 15)
- CLMN (calmin)
- MSR1 (macrophage scavenger receptor 1)
- CACNB1 (calcium voltage-gated channel auxiliary subunit beta 1)
- RPL23AP53 (ribosomal protein L23a pseudogene 53)
- AIF1 (allograft inflammatory factor 1)
- CTSV (cathepsin V)
- SOX2 (SRY-box transcription factor 2)
- RAB6A (RAB6A, member RAS oncogene family)
- MAP4 (microtubule associated protein 4)
- POU2F2 (POU class 2 homeobox 2)
- SEL1L (SEL1L adaptor subunit of SYVN1 ubiquitin ligase)
- NES (nestin)
- RBFOX1 (RNA binding fox-1 homolog 1)
- DEFA4 (defensin alpha 4)
- EDRF1 (erythroid differentiation regulatory factor 1)
- LY6G6C (lymphocyte antigen 6 family member G6C)
- DYRK1A (dual specificity tyrosine phosphorylation regulated kinase 1A)
- KRT31 (keratin 31)
- ASMT (acetylserotonin O-methyltransferase)
- MFAP5 (microfibril associated protein 5)
- SGCD (sarcoglycan delta)
- RIBC2 (RIB43A domain with coiled-coils 2)
- MYO9B (myosin IXB)
- CHM (CHM Rab escort protein)
- NOX1 (NADPH oxidase 1)
- PRLH (prolactin releasing hormone)
- SLC17A7 (solute carrier family 17 member 7)
- RHEB (Ras homolog, mTORC1 binding)
- LAMP1 (lysosome associated membrane protein 1)
- COL10A1 (collagen type X alpha 1 chain)
- PDPN (podoplanin)
- GPC1 (glypican 1)
- SMPX (small muscle protein X-linked)
- PLEKHF1 (pleckstrin homology and FYVE domain containing 1)
- SCGN (secretagogin, EF-hand calcium binding protein)
- H3C8 (H3 clustered histone 8)
- INHBA (inhibin subunit beta A)
- HFE (homeostatic iron regulator)
- LIMD2 (LIM domain containing 2)
- MXD4 (MAX dimerization protein 4)
- WDR4 (WDR4 tRNA N7-guanosine methyltransferase non-catalytic subunit)
- NFKB2 (nuclear factor kappa B subunit 2)
- SMAD3 (SMAD family member 3)
- HAND2-AS1 (HAND2 antisense RNA 1)
- FERMT1 (FERM domain containing kindlin 1)
- PDK2 (pyruvate dehydrogenase kinase 2)
- HNF1B (HNF1 homeobox B)
- CCR5 (C-C motif chemokine receptor 5)
- TAC3 (tachykinin precursor 3)
- NQO1 (NAD(P)H quinone dehydrogenase 1)
- DHRS7 (dehydrogenase/reductase 7)
- COL1A1 (collagen type I alpha 1 chain)
- RNF25 (ring finger protein 25)
- DTX2 (deltex E3 ubiquitin ligase 2)
- ALPI (alkaline phosphatase, intestinal)
- RNF39 (ring finger protein 39)
- GGA1 (golgi associated, gamma adaptin ear containing, ARF binding protein 1)
- SOX13 (SRY-box transcription factor 13)
- CD177 (CD177 molecule)
- USP22 (ubiquitin specific peptidase 22)
- MMP24 (matrix metallopeptidase 24)
- FLT1 (fms related receptor tyrosine kinase 1)
- IQSEC2 (IQ motif and Sec7 domain ArfGEF 2)
- PRELP (proline and arginine rich end leucine rich repeat protein)
- MTARC1 (mitochondrial amidoxime reducing component 1)
- MMP3 (matrix metallopeptidase 3)
- THY1 (Thy-1 cell surface antigen)
- PRDM1 (PR/SET domain 1)
- BCL2L1 (BCL2 like 1)
- OXCT2 (3-oxoacid CoA-transferase 2)
- NR6A1 (nuclear receptor subfamily 6 group A member 1)
- MAPK8 (mitogen-activated protein kinase 8)
- TMPRSS5 (transmembrane serine protease 5)
- RBM17 (RNA binding motif protein 17)
- REPS2 (RALBP1 associated Eps domain containing 2)
- TRD (T cell receptor delta locus)
- MET (MET proto-oncogene, receptor tyrosine kinase)
- ENTPD3 (ectonucleoside triphosphate diphosphohydrolase 3)
- NPY6RP (neuropeptide Y receptor Y6, pseudogene)
- MAPT (microtubule associated protein tau)
- FKBP8 (FKBP prolyl isomerase 8)
- MAPK11 (mitogen-activated protein kinase 11)
- SYCE1L (synaptonemal complex central element protein 1 like)
- PCDHGA8 (protocadherin gamma subfamily A, 8)
- DPY19L1P1 (DPY19L1 pseudogene 1)
- NOD2 (nucleotide binding oligomerization domain containing 2)
- TAS2R1 (taste 2 receptor member 1)
- SLC13A2 (solute carrier family 13 member 2)

Decreased expression (98):
OR1D2 PIGL IFITM3 TMEM53 ERN2 ZNF675 NIPAL2 ZBTB48 JADE3 SGCE IFNAR1 CD320 RNPEPL1 IL4R SLC22A5 SNIP1 SP1 USP20 RAB3A TSPYL2 GPR19 MAP6D1 ZNF222 TRAF1 BHLHE41
FGL1 NBEA HPSE NHERF1 MVD DDN RNF122 BGLAP NHEJ1 POLL SAP30L PADI2 PLCD1 CUL9 PITPNM1 CRELD2 CDK3 CDA TCP11L1 INA TUT1 ELP6 ZNF254 GTF3C5 DGCR11
RAP1GAP2 HAAO IMPDH1 PROCR TPM3 SCAMP5 CYP2W1 RPL10L KCNS1 ZNF862 RPL13P5 PNOC MAGEB2 MINDY3 THEM6 TPK1 AOAH GGTLC1 ETAA1 FJX1 ENO2 CCDC88C CTRL KIF20A BPI
SENP7 PHC1 ALPK1 GDPD3 PORCN GSDME ACOX2 EFNA3 ME3 CPNE1 NACA2 ERCC6 APOBEC2 LY6E EXOSC1 CLDND1 NPM3 STX5 FSTL3 DNAL4 ENTR1 WDR62 ABCA7
